Organism: Homo sapiens
Source: Enrichr library LINCS L1000 Chem Pert
Set type: genes differentially expressed after treatment with a drug or compound
Resource: https://clue.io/

Up-regulated or higher (70):
IMPG1, WFDC8, CCDC144A, CCR9, ABCA5, ARID5B, OAZ2, IL22RA1, HUS1, SIGLEC8, BATF, FAM50A, IFT122, COL14A1, HAVCR1, SORBS3, DYRK1B, SPICE1, CBFA2T2, IDH2, ARHGAP19, ARHGAP35, DSG2, ITPR1, PTGES,
ADA, CA4, COLGALT2, DTNA, DKFZP434A062, B9D2, CAPN10, PPP1CA, CLN5, IDUA, MYO9B, FGA, CAV2, ADCYAP1, CFH, ADH5, GNL3L, AK2, KNL1, TCF12, IFT81, LMO4, CCL17, ARHGAP22, CACNG4,
ATP11B, KCNK7, LSM14A, CDC20, ARHGAP12, PPP2R5D, CAPRIN1, ARL2BP, CEP76, PNP, ATXN1, PTMA, ACTL7A, DLGAP4, NAXD, KIAA0509, NPRL3, PROS1, CACNG5, ABCA6

Down-regulated or lower (95):
- AASDHPPT (aminoadipate-semialdehyde dehydrogenase-phosphopantetheinyl transferase)
- ACTB (actin beta)
- ADAM5 (ADAM metallopeptidase domain 5 (pseudogene))
- ADCY1 (adenylate cyclase 1)
- ADI1 (acireductone dioxygenase 1)
- ADSS2 (adenylosuccinate synthase 2)
- AKAP17A (A-kinase anchoring protein 17A)
- AMD1 (adenosylmethionine decarboxylase 1)
- ANGPT2 (angiopoietin 2)
- ANKRD2 (ankyrin repeat domain 2)
- ANXA3 (annexin A3)
- ANXA7 (annexin A7)
- APOOL (apolipoprotein O like)
- ARFGEF1 (ARF guanine nucleotide exchange factor 1)
- ARHGAP15 (Rho GTPase activating protein 15)
- ARHGDIB (Rho GDP dissociation inhibitor beta)
- ARHGEF40 (Rho guanine nucleotide exchange factor 40)
- ARIH2 (ariadne RBR E3 ubiquitin protein ligase 2)
- ARMC8 (armadillo repeat containing 8)
- ARNT (aryl hydrocarbon receptor nuclear translocator)
- ASB1 (ankyrin repeat and SOCS box containing 1)
- ATP5MJ (ATP synthase membrane subunit j)
- ATP6V1D (ATPase H+ transporting V1 subunit D)
- BABAM2 (BRISC and BRCA1 A complex member 2)
- BCAP29 (B cell receptor associated protein 29)
- BCAT1 (branched chain amino acid transaminase 1)
- C2CD2 (C2 calcium dependent domain containing 2)
- CASP3 (caspase 3)
- CD47 (CD47 molecule)
- CD86 (CD86 molecule)
- CDH18 (cadherin 18)
- CDKL5 (cyclin dependent kinase like 5)
- CEP57 (centrosomal protein 57)
- CES3 (carboxylesterase 3)
- CHI3L1 (chitinase 3 like 1)
- CNGB3 (cyclic nucleotide gated channel subunit beta 3)
- CNTLN (centlein)
- COASY (Coenzyme A synthase)
- CSTF1 (cleavage stimulation factor subunit 1)
- CXCR3 (C-X-C motif chemokine receptor 3)
- DAXX (death domain associated protein)
- DCAKD (dephospho-CoA kinase domain containing)
- DDR1 (discoidin domain receptor tyrosine kinase 1)
- DDX19A (DEAD-box helicase 19A)
- DEGS1 (delta 4-desaturase, sphingolipid 1)
- DLGAP1 (DLG associated protein 1)
- DNPH1 (2'-deoxynucleoside 5'-phosphate N-hydrolase 1)
- DOCK6 (dedicator of cytokinesis 6)
- DUSP3 (dual specificity phosphatase 3)
- ERP44 (endoplasmic reticulum protein 44)
- FAM215A (family with sequence similarity 215 member A)
- FBRS (fibrosin)
- FBXL8 (F-box and leucine rich repeat protein 8)
- FLJ11292
- FXYD3 (FXYD domain containing ion transport regulator 3)
- GFI1B (growth factor independent 1B transcriptional repressor)
- GLYR1 (glyoxylate reductase 1 homolog)
- GML (glycosylphosphatidylinositol anchored molecule like)
- GPATCH3 (G-patch domain containing 3)
- H2BC5 (H2B clustered histone 5)
- HADHB (hydroxyacyl-CoA dehydrogenase trifunctional multienzyme complex subunit beta)
- HAMP (hepcidin antimicrobial peptide)
- HMGCR (3-hydroxy-3-methylglutaryl-CoA reductase)
- HMGCS1 (3-hydroxy-3-methylglutaryl-CoA synthase 1)
- INPP1 (inositol polyphosphate-1-phosphatase)
- ISL1 (ISL LIM homeobox 1)
- LAGE3 (L antigen family member 3)
- LINC01558 (long intergenic non-protein coding RNA 1558)
- LSR (lipolysis stimulated lipoprotein receptor)
- MIF (macrophage migration inhibitory factor)
- MYL9 (myosin light chain 9)
- OXCT1 (3-oxoacid CoA-transferase 1)
- PGRMC1 (progesterone receptor membrane component 1)
- PIN1 (peptidylprolyl cis/trans isomerase, NIMA-interacting 1)
- PSME2 (proteasome activator subunit 2)
- RAI14 (retinoic acid induced 14)
- RALA (RAS like proto-oncogene A)
- RXYLT1 (ribitol xylosyltransferase 1)
- SATB1 (SATB homeobox 1)
- SLF2 (SMC5/6 complex localization factor 2)
- STMN1 (stathmin 1)
- TENT5A (terminal nucleotidyltransferase 5A)
- TFDP1 (transcription factor Dp-1)
- TICAM1 (TIR domain containing adaptor molecule 1)
- TIMM17B (translocase of inner mitochondrial membrane 17B)
- TSPAN6 (tetraspanin 6)
- UBE2L6 (ubiquitin conjugating enzyme E2 L6)
- UBE3C (ubiquitin protein ligase E3C)
- ZC2HC1C (zinc finger C2HC-type containing 1C)
- ZDHHC6 (zDHHC palmitoyltransferase 6)
- ZNF783 (zinc finger protein 783)
- ZNF79 (zinc finger protein 79)
- ZNHIT2 (zinc finger HIT-type containing 2)
- ZNHIT6 (zinc finger HIT-type containing 6)
- ZSCAN16 (zinc finger and SCAN domain containing 16)

Set: CPC019 MCF7 24H-BRD-A68061604-10.0
